CRCGN014_HEPG2_24H:A16
Homo sapiens, Harmonizome dataset Carcinogenome Chemical Perturbation Carcinogenicity Signatures

gemfibrozil 40.2 um perturbation at 24 h in HEPG2 (Carcinogenome)

Set type: small molecule perturbation
Association: gene-small molecule perturbation associations by differential expression of gene following small molecule perturbation
Measurement: gene expression by L1000 assay

Increased expression (1000):
RPL39L, HOXA10, CXCL2, GSTZ1, MAP7, TIAM1, LCN2, NANOS3, HERC6, ADRB2, LOXL1, RELB, DENND2D, ADGRE5, HLA-DMA, PIH1D1, BACE2, PTGS2, MELK, CBR3, INPP4B, MAMLD1, PLCB3, ABCC5, SNAP25,
HDGFL3, GATA3, P4HA2, CLPX, KCNK1, PRKCD, SKIC2, PLS1, KCNAB3, CAPN1, KLHL21, CGRRF1, ISOC1, TIMM22, CYCS, CASP2, PRKCH, ACE2, PSIP1, FZD7, RGS18, SLC22A3, MMP25, TNP1, SLC52A1,
KIF5C, KEL, UBE2L6, TSPAN2, ZIC4, FOXE3, YOD1, PDE11A, CHAC1, LRIT1, ABHD6, E2F2, FBXO24, RXYLT1, PLSCR1, ANKRD7, LYN, NACA2, CYP2W1, IGHMBP2, TRPC7, EPHB2, GABRG3, SRD5A3, AXIN1,
SLC5A12, BIRC2, DNASE2B, GABRR1, CFAP43, ZNF589, TREH, HYDIN, SLC25A31, NKX2-8, NSDHL, CD22, PGK2, NTN3, CRTAM, CT55, ZNF471, MAGEB3, ACOXL, KLRC4, NDP, RAPSN, KIF24, KCNH4, GAPDHS,
DYRK3, RRS1, SCT, TBX10, RBMXL2, SOX30, CHRFAM7A, EAPP, MCF2L2, FASLG, KCNH1, RASSF9, IFT54, DNAI7, SPATA31C1, DMRT1, MOK, CMA1, MYEF2, LOC128966570, VHL, IL36RN, STEAP4, DNAJB2, DRC9,
PDK4, MORC1, CSN1S1, RNF32, MAGIX, NKX6-1, NANOS2, ZNF225, HOXA11, ADGB, FPGS, ADGRF1, ZNF234, DDX4, KRT37, GFOD1, GZMM, ST8SIA1, PAX9, ZNF80, USP53, DOC2A, IFNA6, RAB27B, P4HTM,
BTC, PPP4R4, HSFX2, NPHP1, MAGEC3, RXFP3, C5AR2, SGCA, IFNA8, MACROH2A2, LDHAL6B, NMBR, KCNAB1, ABCD2, ACP5, MAGEC1, AMELX, DNAL4, TBC1D22B, SPATA6, ADRA1D, CCIN, NPY5R, CBARP, WNT1,
CPPED1, SEC14L4, TLX1, GRIN2D, PHAF1, GABRA6, IL17B, MYLK3, OR2B2, TRMT9B, LRAT, RIBC2, SLC14A2, ASMT, TEX12, ZNF613, SLC1A4, MROH9, HPRT1, TRHR, OMP, PPEF2, GNRH1, CHN1, QPCTL,
CCDC70, ADAM30, SYCP1, AMELY, SPATA31A3, ZNF214, MLF1, KDM4D, PAPOLB, PAQR3, NUP62CL, ACTA1, LGSN, FBXO11, ZBTB33, GRM7, CRIPT, KCNJ13, OPRL1, TNP2, MCF2, SLC26A1, KNL1, KCNV2, ZNF385D,
DCAKD, PER2, SGMS1, SEMG2, FSCN2, RNF17, UST, ABCB11, ERCC6, TAS2R9, SLCO1B3, ADGRB2, HOXA10-HOXA9, MXD1, ASCL2, CCT8L2, ZNF157, PURG, ADCY10, ASIC2, CCDC121, THAP9, RPL3L, ADAMTS20, DRD3,
ZNF492, ZBTB6, POU4F2, RAD21L1, CCDC144A, GFRA2, RHD, HCRTR1, GFI1B, ZFR2, CACNA1E, OR7C1, TMA16, GOLGA6B, MFAP3L, CFAP68, CALB1, SNTG2, CRISP2, ZNF674, CATSPERG, SUV39H2, MSTN, TMBIM4, KLRC3,
IMPG1, SSTR5, RPE65, PPIAL4H, HCRT, GABRA5, IQSEC2, SIRT4, NTN1, PDE6C, PAQR5, ZNF440, INSL6, BUB1B-PAK6, SLC28A2, KLRC4-KLRK1, ITGA7, ARMCX1, TAS2R8, NDUFAF5, BPY2B, AKAP4, HOXA6, CRYM, SRY,
TFDP3, IMPACT, TEP1, HPCAL4, GPR85, FOXD3, GPR25, IL9R, MYT1L, FAM135A, PRMT8, TCIM, TESMIN, PRM2, RASSF8, KCNMA1, OR10H2, LPAR4, PNLIPRP2, L2HGDH, CFAP46, IDE, OR2J3, RGS9BP, OTUD7B,
IL12B, SPO11, ZPBP, TRPC5, H2AP, GRIK4, TLX2, ZNF81, KIF23, CACNA1B, LIFR, MBTD1, TBL1Y, ZNF184, HRH2, JHY, RAVER2, CER1, CDY1, TRIM11, GLRA3, CBLN1, PRRG3, OR2B6, FAM53B,
CDK5R2, SLC13A2, SPICE1, SPATA17, POLR2K, DNAAF8, DIAPH3, FN3K, SARDH, ARHGAP8, DEFB126, CEP83, GALNT3, FAIM2, HOXD12, PARD6B, STON1-GTF2A1L, RCAN3, GCM2, DDI2, ZNF780B, PHF24, CYLC2, PDLIM4, VRTN,
GTPBP10, CCDC82, VCX3A, CFAP44, AGPAT4, TOB2, SYNPO2L, TIGD6, AURKC, PGR, HES2, GPR176, KCND1, MICALL1, LMAN1L, PHF14, SCAI, PLA2G1B, PXDNL, CYSLTR1, TLE6, ANKS1B, TREX2, TNFRSF11A, UBASH3A,
GPR22, TSSK2, PKD2L2, PCYT1B, HID1, LZTFL1, SAMD4A, HERC4, ZNF391, IL3, SPACA9, OR2F2, RAB40A, AGBL3, EDIL3, LDAF1, ADRA1A, RFPL1, IFNA2, KRT35, TNMD, POU3F4, AANAT, HOXD9, SLC13A1,
BTBD8, TMOD2, BLZF1, SIM1, PKN1, ZNF585B, JAK3, POU1F1, AGAP2, DTNB, NYX, LILRB5, RPL10L, EFCAB6, SPAG8, EDDM3A, ROS1, GAN, MTA2, WRNIP1, GGA1, SLC25A30, SLC10A2, OSR2, CPA1,
OR2W1, TRIM46, AVIL, RNLS, CTAGE1, IAPP, TCEANC2, CNKSR2, ZMYND10, TSGA10, FAM204A, KCNQ4, HOXD10, CHRNB3, CACNA1G, PPP4R3B, H2BC15, IL26, GRID2, PEX11A, GBX2, SYNGR4, BARX2, FCRLB, IKZF1,
PIWIL1, HAP1, CSNK1G1, CENPQ, SCRN3, ACTL7B, OR2F1, TBC1D31, GALK1, IL24, SHOX, ODF1, NRIP3, NPY2R, OR7A10, PLEKHF1, PPARA, UBTD1, TBR1, GRTP1, IL17F, LGALS12, PAX3, MPIG6B, CYP2C19,
RNF19A, SLC22A4, HEYL, WNT2B, KCNG2, IL5, GSG1, TRIM10, DDX25, MNS1, PIP4K2B, ATXN3L, ZNF257, WNT7B, HTN1, PHF13, MELTF, GNL1, ELOA2, CAMKMT, NPVF, PTTG2, KLHL41, ZNF442, PRDM9,
MYH13, CD244, CLCN1, RHBDL1, SLC9A3, OR3A2, HTR7, CNGA1, IL4, MTMR7, PPARGC1B, SPACA1, GREB1, SPTA1, G6PC2, MYL4, RFX3, RAB36, SCN11A, ADAM7, OR7A17, SLC22A13, MTRF1L, STEAP1B, GNG13,
ZBTB7C, LOC100996750, TAPT1, CEP97, SPAG6, OR1E2, FNDC8, SCTR, CA10, SEMG1, CCNF, CDH20, EVX1, NOX3, HRH4, SLC12A1, SLC8A2, SMAD9, AFDN, OLAH, ZNF37A, GP6, SCYL3, ASB4, KCNC3,
GLP1R, GUCA1ANB-GUCA1A, AIG1, CHRNE, KLF8, SEMA6D, CDC14A, KRT3, GP5, NSG2, ABCG4, LMO7, PDE6B, NAALADL1, LIMD2, MRM1, POU6F2, SYN2, GTF2IRD2B, SPIN2A, SLC17A1, MSH4, USP46, SAGE1, USH2A,
HHAT, PCSK1, CHRNA10, H2BC12, ZDHHC11B, NPL, P2RY1, NECAB2, TGFBR1, NSUN7, DTWD1, ADRB1, PLSCR2, KRT12, LDHC, TMEM156, KSR1, THADA, PCDHB1, ADRB3, DALRD3, HRK, JPH2, RPA4, ZNF493,
SIGLEC8, GPR135, HTR1D, TAS2R7, ZBTB35, PDZRN3, CELA2A, SPATA6L, CRYBA2, KCNK13, RGS7, VPS53, OSBPL7, SEMA3E, DNAAF11, MINAR1, NPIPB6, SOCS6, DOT1L, SEMA3D, CNGB1, CRYBA1, CDH9, FOXD2, LCK,
P2RY10, PCDHA3, TMPRSS15, GRK1, TACR2, CALCR, IL36A, GRIA1, KCNJ4, NMI, NEUROG2, GYPE, EDDM3B, SHH, S1PR5, GNGT2, ATP8B3, HTR1E, EEIG1, NFATC4, TAS2R10, STYK1, ESRRG, PDHA2, PAX7,
PLCH1, NTS, H1-1, NEU2, OR1A2, RGPD8, IFNA5, KCNA4, SENP7, SLC6A11, GPR45, B3GALT5, INVS, DIXDC1, EGF, JMJD7, MAGEB4, FAR2, PRND, GPR162, PPP1R2C, SLC5A1, PRKAA2, ADCYAP1R1, TSBP1,
MERTK, NOSIP, CHRNB4, CDH12, MYH6, DCAF13, SMU1, PRDM16, CXCR2, OR2J2, FAM149B1, PCDHGA11, KCNH6, HS3ST3B1, NPY1R, SOX3, SLC22A11, BRCA1, LRRTM4, PIK3CG, FBXO5, IFT74, FPGT-TNNI3K, AGO2, NABP1,
ALX3, OPCML, VSNL1, LCOR, DNAI1, CDKL2, DRD1, SMR3B, TCF20, NPBWR2, PCDH11X, CRX, MAGEB1, GABPA, TMSB4Y, CRYGA, TLX3, NMUR1, ENTPD2, KIAA1614, CD160, S100A5, ZBTB3, HOXD13, TRIM49B,
SLC15A2, SCLY, SSTR1, CHIA, GRIN2C, SCN8A, CHMP6, DDX51, NPPB, ADAM18, VPS50, MS4A1, PIP5K1B, CCR9, SHANK1, ADAMTS7, GABRB3, FAM13C, ANKRD10, KERA, NTRK2, POU4F3, GNG3, SEC22A, GPR21,
BRDT, ZNF165, LBX1, PLA2G3, FAM76A, UTS2, FGD2, GDPD5, SPAM1, DGKE, ZNF407, LCT, TDRKH, OR12D2, MAP1LC3C, MCTP2, ZBBX, XYLT2, ZNF365, CMKLR2, CMKLR1, RIPPLY3, SCN5A, HNF4G, FIRRM,
CDC42SE1, ZNRF4, HAO2, TUBA3C, VSX1, BRCA2, ZNF343, INSRR, GCNT1, LRRC3, TESPA1, NPTXR, GLRA1, ERBB4, LOC124900193, CASP10, ATXN7L1, CNMD, CAMK1G, WDR4, PCDHB11, KHDC4, ACSL6, SGSM3, ZDHHC14,
TCP10L, ADAMTS9, SYN3, CD5L, EPPIN, KLHL1, ARHGAP11A, NTRK1, CLPS, H2BC3, GBA3, GALR2, PSEN2, ULBP1, CSF2RA, CD8A, NEU3, KRTAP9-9, NR2E3, SLC17A7, OXSR1, TAF13, ANKRD34C, PCMT1, MATN4,
PRKAA1, IFT70A, OCM2, RND2, NKX2-2, MAGEA8, FOXP3, SOX1, TAS2R16, CEBPZ, KCNJ14, PHF7, VEZT, KLK15, ADGRG1, MS4A2, CD96, PSMB9, KCNJ10, BTN1A1, OR7E24, BIRC3, LGALS13, SPEF1, GLRA2,
SLC5A4, TRAIP, TAF4B, ALPP, GK2, DZIP3, NPY4R2, XYLB, RGL4, YIPF4, CASS4, VCPIP1, TEC, PRSS2, LTA4H, LEFTY2, GCNT2, PPP1R37, RAD51B, FGF8, FBXO22, TNIK, PEDS1, CRISP1, SEMA6B,
CYSLTR2, NRG2, MAPK4, EDA2R, AGBL2, SENP5, CNTN5, NRXN2, GSC2, PGAM2, P2RX3, KRT32, CTNNA2, COLQ, GRM5, OR1E1, MMP26, OR1D4, FOXB1, TAF7L, RECQL4, GRHL2, EFHC2, NCBP1, USP2,
RRAS2, GPR50, HMGCR, TUFT1, CCDC86, ARHGEF10L, SMPD2, MLLT1, FOXN1, ETV3, MAP3K6, KCNJ9, RSPH6A, NPAS1, ARID4B, SLITRK5, FSCN3, S1PR2, ITGB6, COL11A2, CAPN5, TDRD1, CDK5R1, LOC124900275, IRGC,
DNAH2, H2BC14, CYP3A43, KIR3DL1, ALCAM, THPO, B3GALT1, KCNE1, LIM2, OPRM1, PRSS3, KLF15, PAX5, PTH2R, ADAM21, CACNA1F, CWF19L1, NCR1, XCR1, BCO1, GJA9, SLCO4C1, RNF5, SUMO1, PPP1R3A,
PRSS58, CD8B, PTPN22, ACR, GPT, TPM3, CIRSR, TAS2R3, AHI1, ONECUT1, CPLX2, SH2D1A, CHRND, LMX1B, NMU, ESR2, DCAF1, MTNR1A, MYH3, KCNN3, TNNI1, MAST2, SYT5, LAG3, GJB3

Decreased expression (157):
IARS2 TRIB3 CD320 LAP3 FBXL12 DSG2 DHRS7 SPAG4 SLC25A13 PPP2R3C TIMM9 HYOU1 SCAND1 ZNF586 LDHD ITFG1 CDKN1B MRPS2 WDR7 FIS1 DNAJA3 HACD3 PRCP PCCB DERA
TOMM34 RGS2 NGRN PEG10 LYRM1 DUSP14 MALT1 LRPAP1 TERF2IP BDH1 TLCD3A MPC2 CHMP4B UBE3C CCNH PTPN12 MACF1 CRELD2 HTATSF1 CASP3 SLC35F2 CUL1 KRT8 ATF5 SYNE2
NCOA6 FAIM BRD7 ELAC2 NDUFV2 TRAP1 ARHGAP1 SQOR TCERG1 DNAJC11 KDELR1 TMEM208 NVL FAH PCNA VEGFB FOS ZBED1 PLCXD1 ZW10 CCNB1 KDM3A RHEB CAMTA2 KAT2A
SPON2 LARP7 ADORA2B GABPB1 NCAPG2 OXA1L CDK7 HEXB SRMS STAMBP TNFRSF1A GNAS ERO1A APIP IDH1 NUP62 MANBA TP53BP2 TMEM126B GSTM2 BMP4 LRRC32 CDK5 BICRA RRAGC
NR2F6 ARCN1 CIAPIN1 NPIPB5 MRPS27 NSUN5 S100A4 DNAJC13 HMG20B UTP20 FCHSD2 SLC35A1 SPECC1L POLD4 PMS2 MLST8 CPSF7 MTFR1 DECR1 TBPL1 SMG8 SPRY4 CTSD MCCC2 IER3
DEFA3 SLC4A2 MRPS7 ZNF212 CMPK1 NDUFS1 PDHX LYPLA1 PTPN6 COQ9 BAD VKORC1 MTCH2 HSPA4 DPH2 TCFL5 DFFA ZNF862 ZNF580 TICAM1 GCSH AK6 MAPK13 HOMER3 PPDPF
VDAC1 ITGB1BP1 GTPBP6 ERLIN2 SOAT2 LAMB1 RCC1L
